Organism: Homo sapiens
Source: Enrichr library LINCS L1000 Chem Pert
Set type: genes differentially expressed after treatment with a drug or compound
Resource: https://clue.io/

Up-regulated or higher (81):
- ACP1 (acid phosphatase 1)
- ACTN2 (actinin alpha 2)
- ADH5 (alcohol dehydrogenase 5 (class III), chi polypeptide)
- ASRGL1 (asparaginase and isoaspartyl peptidase 1)
- ATP2C1 (ATPase secretory pathway Ca2+ transporting 1)
- C11orf71 (chromosome 11 open reading frame 71)
- C1orf56 (chromosome 1 open reading frame 56)
- C2CD5 (C2 calcium dependent domain containing 5)
- C5 (complement C5)
- CBLL1 (Cbl proto-oncogene like 1)
- CCL25 (C-C motif chemokine ligand 25)
- CD40 (CD40 molecule)
- CDH3 (cadherin 3)
- CDHR1 (cadherin related family member 1)
- CFAP410 (cilia and flagella associated protein 410)
- CHRNA9 (cholinergic receptor nicotinic alpha 9 subunit)
- CHST5 (carbohydrate sulfotransferase 5)
- CLCNKB (chloride voltage-gated channel Kb)
- CNTN1 (contactin 1)
- CORIN (corin, serine peptidase)
- CRTAP (cartilage associated protein)
- CRY2 (cryptochrome circadian regulator 2)
- DCAF10 (DDB1 and CUL4 associated factor 10)
- DNAH9 (dynein axonemal heavy chain 9)
- DRD2 (dopamine receptor D2)
- DYNC2LI1 (dynein cytoplasmic 2 light intermediate chain 1)
- ENSA (endosulfine alpha)
- EPAS1 (endothelial PAS domain protein 1)
- EPN2 (epsin 2)
- EPOR (erythropoietin receptor)
- ERC2 (ELKS/RAB6-interacting/CAST family member 2)
- FOXF1 (forkhead box F1)
- FRS3 (fibroblast growth factor receptor substrate 3)
- FSCN1 (fascin actin-bundling protein 1)
- FZD1 (frizzled class receptor 1)
- GDI2 (GDP dissociation inhibitor 2)
- IKBKB (inhibitor of nuclear factor kappa B kinase subunit beta)
- IKBKE (inhibitor of nuclear factor kappa B kinase subunit epsilon)
- ISL1 (ISL LIM homeobox 1)
- JUN (Jun proto-oncogene, AP-1 transcription factor subunit)
- MAIP1 (matrix AAA peptidase interacting protein 1)
- MARS1 (methionyl-tRNA synthetase 1)
- MNAT1 (MNAT1 component of CDK activating kinase)
- MVB12B (multivesicular body subunit 12B)
- NPEPL1 (aminopeptidase like 1)
- NQO2 (N-ribosyldihydronicotinamide:quinone dehydrogenase 2)
- PLP1 (proteolipid protein 1)
- PLS3 (plastin 3)
- PLXDC1 (plexin domain containing 1)
- PLXNB1 (plexin B1)
- PODXL (podocalyxin like)
- POLR3F (RNA polymerase III subunit F)
- POP5 (POP5 ribonuclease P/MRP subunit)
- PRCP (prolylcarboxypeptidase)
- PRX (periaxin)
- RFX1 (regulatory factor X1)
- RIMS2 (regulating synaptic membrane exocytosis 2)
- RNASEH2A (ribonuclease H2 subunit A)
- RPA1 (replication protein A1)
- RPL31 (ribosomal protein L31)
- RREB1 (ras responsive element binding protein 1)
- SERPINB13 (serpin family B member 13)
- SIKE1 (suppressor of IKBKE 1)
- SLC22A1 (solute carrier family 22 member 1)
- SLC38A6 (solute carrier family 38 member 6)
- SLC38A7 (solute carrier family 38 member 7)
- SNAPC3 (small nuclear RNA activating complex polypeptide 3)
- SNCA (synuclein alpha)
- SOD2 (superoxide dismutase 2)
- SOX11 (SRY-box transcription factor 11)
- SPPL2B (signal peptide peptidase like 2B)
- SQLE (squalene epoxidase)
- SRC (SRC proto-oncogene, non-receptor tyrosine kinase)
- SRGN (serglycin)
- SSTR3 (somatostatin receptor 3)
- THAP11 (THAP domain containing 11)
- TRIM13 (tripartite motif containing 13)
- VCAN (versican)
- VEGFA (vascular endothelial growth factor A)
- XK (X-linked Kx blood group antigen, Kell and VPS13A binding protein)
- ZNF839 (zinc finger protein 839)

Down-regulated or lower (27):
- LMX1B (LIM homeobox transcription factor 1 beta)
- PPWD1 (peptidylprolyl isomerase domain and WD repeat containing 1)
- CHL1 (cell adhesion molecule L1 like)
- ALDH9A1 (aldehyde dehydrogenase 9 family member A1)
- KNOP1 (lysine rich nucleolar protein 1)
- ULK2 (unc-51 like autophagy activating kinase 2)
- DPY19L2P2 (DPY19L2 pseudogene 2)
- PVR (PVR cell adhesion molecule)
- ECPAS (Ecm29 proteasome adaptor and scaffold)
- RGS9 (regulator of G protein signaling 9)
- EHMT1 (euchromatic histone lysine methyltransferase 1)
- ALDOA (aldolase, fructose-bisphosphate A)
- CCDC25 (coiled-coil domain containing 25)
- DNPH1 (2'-deoxynucleoside 5'-phosphate N-hydrolase 1)
- IDUA (alpha-L-iduronidase)
- CLEC1B (C-type lectin domain family 1 member B)
- ADAR (adenosine deaminase RNA specific)
- ABHD2 (abhydrolase domain containing 2, acylglycerol lipase)
- HADHA (hydroxyacyl-CoA dehydrogenase trifunctional multienzyme complex subunit alpha)
- KIAA0319L (KIAA0319 like)
- NPR2 (natriuretic peptide receptor 2)
- ACSL5 (acyl-CoA synthetase long chain family member 5)
- CCL5 (C-C motif chemokine ligand 5)
- PVALB (parvalbumin)
- ATN1 (atrophin 1)
- PROM1 (prominin 1)
- NR2E3 (nuclear receptor subfamily 2 group E member 3)

Gene list: CPC006 A549 6H-a112550.cdx-11.1
